CPC019 HA1E 6H-BRD-K38340366-10.0
Homo sapiens, Enrichr library LINCS L1000 Chem Pert

Set type: genes differentially expressed after treatment with a drug or compound
Resource: https://clue.io/

Up-regulated or higher (40):
ACO2, ADAMTS7, ANXA11, APOC4, ARL2BP, B9D2, BABAM2, BFSP2, BHMT2, CAT, CBFA2T2, CYFIP1, CYP2A7P1, DNAJB4, DNAJC24, EHD2, ELP4, FHL2, FRS2, GJD2, HCG4B, IL6ST, ITCH, KCND3, KCNK1,
KLHL26, LHCGR, LMX1B, MOCS2, NPM3, NTRK1, PAX8, PID1, PIGF, POLR1HASP, PSMB10, WASHC3, ZKSCAN5, ZNF821, ZNF839

Down-regulated or lower (41):
ACAA2, ADAM17, AIMP2, ANXA11, AQP1, AQP8, ARNT2, ARRB2, ATP2C1, CACNA1I, CCHCR1, CCKAR, CCR9, CFLAR, CHD7, CLEC7A, CMAS, CUL9, DKC1, DOCK9, EIF5A, ESR1, FAM50A, FKBP1A, FUBP1,
GET1, GPAA1, GYS1, INTS9, KAZALD1, KAZN, KXD1, LILRA6, LRP10, MTCL1, NRP2, PTK2B, RPL3, SIRT3, XBP1, ZC3H7B
